LJP006 MDAMB231 3H-nintedanib-3.33
Homo sapiens, Enrichr library LINCS L1000 Chem Pert

Set type: genes differentially expressed after treatment with a drug or compound
Resource: https://clue.io/

Up-regulated or higher (21):
ARID5B, BID, CBS, CD24, DLK1, GNAS, HMGCS1, IGFBP2, IL1R2, MAGEA12, MAGEA3, MAGEA6, MT1X, NETO2, PLCB1, PROM1, PRUNE2, RGCC, SDC2, SLC16A5, SPARC

Down-regulated or lower (35):
BST2, SOX9, AQP3, TENT5A, TACSTD2, PLAC8, CXCL14, CDH11, ENPP1, SLC26A2, JAG1, SMAD3, HES1, DDX3Y, RPS4Y1, MAP7, FOXC1, IGKV4-1, RPS6KA5, SPP1, FOSL1, GALNT7, TM4SF1, KRT17, CGA,
ADRB2, ANXA5, IFI6, JUN, PHLDA2, MYC, TNFSF10, DUSP6, MARCKS, CDCA4
